# E2 1 nM for 10 hrs  GSE24065 mcf7:492

Organism: Homo sapiens
Source: Enrichr library MCF7 Perturbations from GEO
Set type: genes differentially expressed in MCF7 cells after a perturbation
Resource: http://www.ncbi.nlm.nih.gov/geo/

Up-regulated or higher (360):
ARHGAP36, FHOD3, BOP1, C12orf60, NPY5R, TKTL2, PABPC4L, LOC100506122, GEM, ZIC5, MSMB, PLAT, ADCY3, FJX1, TMEM64, CLEC12A, NR2F1, KLK11, SYNDIG1, NBPF22P, MCM2, NRIP1, RAB30, MAGEB1, AIF1,
BHLHE41, SGK1, CYP26B1, FSD1L, NECAB2, POLR3G, FAM111B, DDX10, MYB, GLB1L2, CCNB3, SLC14A1, RAB31, ACOX2, ZNF503-AS1, TUBB2B, MYOM2, E2F7, RGS22, TGM2, NEIL2, MCM3, PRR18, TMEM266, INSYN1,
FGFBP1, HEY2, FRRS1L, EXOC6B, CPLX3, PMAIP1, NXNL2, NOD2, SYBU, SEC14L2, PSG9, SLC19A2, CELSR2, CCM2L, HSPB8, CDCA7, POLR1G, HTR1E, RDH12, EFCAB10, CTPS1, CDKL1, SLC22A4, WDR76, IL20,
CLSPN, STK32C, SPOCD1, ADCY1, KLK12, LINC00589, AS3MT, SLC25A19, CTSD, C6orf141, ANXA9, LINC01082, DOK7, RET, DENND5B, CFAP47, WDHD1, PLEKHG1, PSG6, BIRC3, TFCP2L1, OLFML3, LOXL3, MACF1, JAK2,
RBPMS, CDX4, ATP4A, MAT1A, JAKMIP1, DSCC1, DEPDC7, GLDC, RERG, NPPC, GIMAP5, IL21R, SLC6A9, GBX2, UGT2B10, KIF12, IL19, SMCO3, PHLDA1, MCM10, IGSF1, NOLC1, PLOD2, PKIB, SIAH2,
FKBP5, SIGLEC15, FIRRE, FAM25A, RPRML, MPPED2, RHOBTB1, MICAL2, RAMP3, GPC3, PLAC1, BMP6, MAMLD1, SSTR2, GREB1, KAZN, GEMIN5, SLIT2-IT1, GSG1L, ORC1, MRTO4, SERPINA5, CD86, PTH1R, PDZD8,
MANEAL, PSG1, MCM7, CYLC1, SUSD4, RUBCNL, HPDL, PDZK1, BRCA2, RAPGEFL1, IL17RB, GFOD1, PGLYRP2, IL4I1, LMBR1, C16orf78, SLC7A5, ADORA1, ARC, C1orf226, PCP4, CHEK2, GRIK3, LRRCC1, PCOLCE2,
FGF18, PRDM5, RNF150, NPY1R, CCK, RLN2, ADGRG7, IL10RB-DT, DEPTOR, RBP7, SEC14L4, KCNG3, HOXC8, THBS4, PNPLA1, SAMD15, TET2, NEFH, LHX4, KRT15, SLC26A2, UTY, MGP, UTP20, LINC01016,
CDC45, FARP1, PCDH19, FOXC1, TLR2, FOS, DSCAM, CXCL14, CUEDC1, CSPG5, COL12A1, IFITM10, SCNN1B, ZNF696, CLMP, ANKRD31, MS4A6E, FKBP4, RHOXF2B, SFXN2, PGR, NOS1AP, AGR3, IGFBP4, CDC25A,
PEG10, COL19A1, NXPH3, ELOVL2, KBTBD8, HEG1, NPTX1, GJA1, KRT13, PSMC3IP, C3AR1, GPR68, RBMXL2, PADI3, TMEM164, RGCC, ZNF367, MIR503HG, VXN, RFWD3, LRP4, TTF2, CDC6, FAM216A, TINAGL1,
KHK, AMZ1, LOC101927746, DTL, SNHG15, UGT2B17, KCNK5, IGFBP6, STC2, FGFBP2, ATAD5, SMTNL2, KCNK6, CXCL12, SACS, CABCOCO1, SLC13A5, ADCY9, EGR3, ACTL8, FMN1, NXPE1, ADAMTS9, KAT6B, CA12,
TMPRSS3, ASPNAT, ADRB1, FOXRED2, RLN1, TMED8, ZNF669, MYBL1, RBM24, TIPARP, TMEM120B, KLK10, POLA2, TIPIN, PTGES, ABHD2, SLC27A2, KLK1, SYNE3, STK32A, CITED1, SPATA9, MCM4, ITGA2, PODXL2,
SLC47A1, SMOX, IL22RA2, MYOF, FABP5, PLIN5, SLC29A1, ATP11A, PRSS23, CCN5, KCNE3, CD160, SGK3, SERPINA3, EXO1, CALCR, NKAIN1, MCM6, SERPINA1, PHOSPHO2-KLHL23, THSD4, FAM222A, TIFA, UGT2B11, UGT2B15,
RASGRP1, LAMA3, MCM5, SAG, GLA, INSL4, MNS1, ARTN, FRK, LTB, XRCC2, PDE6A, STRIP2, SERPINB9P1, CGAS, SLC39A6, HCK, TFPI2, CDH26, HTRA4, IFNAR2, SLC22A5, ADAT2, PSG7, GALNT5,
THBS1, MEIOC, ATP6V1C2, AREG, SLC2A4, GALNT4, BRIP1, GDAP1, KCNF1, SYTL4

Down-regulated or lower (240):
ABCC5 ABCG1 ABHD4 ACAA2 ACKR5 ADTRP AHRR ANKRD35 ANKRD37 ARHGAP12 ARHGEF37 ARL4D ARNT2 ATP6V0A4 ATP8A1 ATP8A2 BCAS1 BDKRB2 BEX4 BIK BLNK BMF BRS3 BTG2 C11orf96
C1orf116 CAB39L CACNG6 CAMK2N2 CARD14 CASP9 CCDC38 CCN2 CCNG2 CDC50A CDH11 CDKL5 CDKN2B CDO1 CDYL2 CELF3 CFAP206 CLDN14 CLIP4 CLMN COLEC12 CPO CSGALNACT1 CTNND2 CXCR4
CYP1A1 CYRIA DAB2 DAPP1 DDIT4 DEPP1 DKFZP547L112 DMRTA1 DNAI7 DPF3 DRAM1 EFEMP1 EFNA1 ELF5 ENPP1 EPAS1 EPHA4 FAM107B FAM110C FAM171B FLJ31356 FOXL2 FSTL5 GALNT8 GLRX
GRAMD2A GRB14 GRHL3 HBP1 HCAR1 HCAR2 HCAR3 HEY1 HOPX HPS3 HRCT1 ICAM2 ID1 ID3 IFIT1 IFIT3 IGFBP3 IGSF5 IL1R1 IL1R2 IL34 INMT IRF9 JAM2 JUNB
KCNJ13 KCNJ3 KIAA0513 KLHL24 KRT86 KYNU LARP6 LDHAL6A LIMA1 LIMCH1 LINC00689 LINC01341 LINC02900 LIPH LMO3 LMO7 LOC100132319 LOC100505909 LOC100506175 LOC145837 LOC401021 LOC728392 LRATD1 LRFN2 LXN
LYPD3 MAB21L4 MAOA MAPK4 MCOLN3 MME MPPED1 MSX2 MSX2P1 MXD4 MYH7 N4BP3 NALCN NBEA NDRG1 NEGR1 NELL2 NGB NLRP5 NPR1 NUDT7 NXPH1 OPTC P2RY6 PARPBP
PGM5 PI3 PID1 PIK3IP1 PLAU PLCE1 PLEKHF2 PLK2 PLPPR4 PNRC1 PPEF1 PPFIBP2 PPP1R3C PPP4R1L PSCA PTGER4 PWWP3B PZP RAB27B RASD1 RBPJL RFTN1 RGSL1 RIPOR3 RND1
RNF144B RNF157-AS1 RRN3P2 RTP4 SACK1A SALL4 SAMD13 SASH1 SEMA3E SERHL2 SESN3 SGCG SIRT4 SLC16A5 SLC31A2 SLC4A9 SNCAIP SNHG18 SOCS2 SORL1 SPRY1 SRARP SSPOP ST6GAL1 STON1
STON1-GTF2A1L STX1B TAL2 TARP TBC1D27P TBX4 TCP11L2 TFPI TGFB2 TGFB3 TGM1 TM4SF1 TM4SF18 TM4SF4 TM6SF1 TMEM105 TMEM130 TMEM229A TMEM45B TMPRSS2 TNFRSF11B TNS3 TP53INP1 TP53INP2 TRIM63
TSC22D3 TTC6 TUBAL3 TXNIP UBA5 UBALD2 VAT1L VTCN1 WNT1 WNT11 WNT3A YPEL3 YPEL5 ZFYVE1 ZNF710

Study: GSE24065
